Experiment: MYC OE MCF7 HUMAN GSE101738 RNASEQ UP
Species: Homo sapiens
Database: ChEA3 benchmark signatures
Content: genes that go up after a single transcription factor is knocked out, knocked down or overexpressed (GEO study)

Genes (441):
SLC25A24P1, ATL2, HSP90AB1, EIF4B, INSIG1, SF3B1, GTF2A1, ADIRF, MSH2, NFE2L2, HYLS1, SF3B6, CHCHD3, TIPARP, SUMO2, FDPS, ASXL2, SCARB2, SNRPA1, TPI1, RNF139, MALL, ETFA, GRSF1, CEBPZ,
PPM1D, E2F6, IDI1, PSMA1, PSMD2, SEPHS2, SYNCRIP, CEP350, FBXO34, LATS1, PIAS1, FYTTD1, DNAJB11, NEDD9, CREB3L2, TXN, MIDEAS, GASK1B, MATR3, SRP14, FBXO45, CCT5, VMP1, SP3, EIF4A2,
CTTN, CDK2AP1, PHLDA2, UBL3, MLPH, KPNA2, SLC12A2, ACSL3, PNN, PFDN4, CKAP5, SLC25A21, RAB10, TWF1, PGK1, TBX3, EXPH5, CTDSPL2, AASDHPPT, GNA13, CLEC3A, SGCE, MCFD2, ID1, CALM2,
DPY30, TMEM64, COX4I1, AHR, EIF4G2, KIAA0232, TSPO, PRICKLE2, TLK2, GOLM1, UBC, PAPSS2, SERP1, RPS6KB1, RND3, TALDO1, RNASEH1P1, HELZ, NFKBIA, RAB6A, MRPL36, ATP5F1B, HNRNPDL, WDR89, INPP4B,
FUCA2, IPO7, POGK, DLGAP5, RPS27A, CCT3, CLIP1, HMGB2, EML4, FRS2, HSPA9, MRPS23, TRIM16, PLK2, BRIX1, PCBP2, RAN, LARP4, SERF2, MSH6, RPS13, NCOA4, UGDH, ATXN7L3B, CUL5,
TFRC, GDF15, XBP1P1, HEATR6, ARRDC4, SUCO, RPN2, KLHL11, RNF168, PSMA4, NAA25, TOR1AIP1, CACYBP, IQGAP1, NCBP2, KRT8, RAP1B, NACA, CYCS, NOL10, APPBP2, ARRDC3, BTN3A3, ZFHX3, KRT81,
ITPRID2, AREG, ATP1B1, IRF2BP2, IFNGR1, KLF11, HNRNPA2B1, TUBB4B, SRSF2, GRB2, GCNT1, KRT18, CD63, DLD, ACTR2, PPP6R3, PRC1, TXNRD1, CMTR2, PPP2CA, EGR1, RASEF, PTGES3, MIS18BP1, SOX9,
COX6A1, NCOA3, DDX6, APLP2, ACAP2, GOLPH3, ZNF24, SRSF3, PARK7, RSRC2, EDARADD, RPLP2, SLC22A5, GRHL1, SRSF8, ID4, CAPRIN1, FOXA1, COPB1, CREBZF, PKM, MDK, ARPC3, FAM174B, ANKRD30BL,
DCUN1D1, ILF2, FTL, DCAF7, RPL27A, ANAPC5, WDR43, DSP, PSMD12, PRKAR1A, ADAR, SINHCAF, FOXN2, USP47, PHACTR2, RPS7, PPP1R15B, NME2, CEACAM6, MSMO1, MDM2, UBE2N, MYO5C, GDI2, TRPM7,
GPRC5A, PTBP3, FOSL1, KLF10, TERF2IP, ERO1A, DAZAP2, DDX5, DBF4, DNMBP, SNRPE, AP2M1, GCSH, EI24, KDELR2, AZIN1, MCL1, RANBP2, GTF3C4, MGST1, ARCN1, VPS29, LRPPRC, TUBA1C, CRNKL1,
ZC3H11A, TUBA1B, TMBIM6, SPTY2D1, RBM8A, BLTP3B, NFKBIZ, UHMK1, PPIB, CTSD, YWHAQ, DDX3X, PDIA3, SUB1, FBXO5, CCDC47, OTULINL, CSDE1, LDHA, HIF1A, ELF3, PPP1R12A, MUC5AC, RAB22A, YWHAZ,
HNRNPC, THOC7, RBM4, DNAJC3, SPRED1, ITPRIPL2, SLC25A24, CGAS, GCC2, ASH1L, TOB1, CBX5, LCOR, SEC31A, HMGB1, NMD3, CCNT1, BCAS2, B2M, POLR2L, RRM2, FIGN, ZNF281, BCLAF1, PRRC1,
SPEN, TMOD3, PSMD7, HNRNPA1, VEZF1, RGPD5, TPM3, PPP1R10, PCF11, WEE1, PARD6B, SDCBP, PPIA, NUCLEOLIN, GPATCH2, LXN, RMRP, ZBTB6, GATD3, PPTC7, SRSF9, LTV1, CCDC117, RPS8, SWAP70,
PA2G4, G3BP1, DHX9, SYTL2, TRIM37, CANX, FZR1, XPOT, BIRC6, TMEM106C, BZW1, TXNIP, NRIP1, USPL1, S100P, RC3H1, NOL11, KTN1, BCL10, GABPAP1, MED13, CAMSAP2, ZKSCAN1, SRSF5, GAN,
BTBD1, ZNF217, CYP51A1, VCP, CNPY2, GPD2, PEG10, PERP, CERS6, AMD1, ANLN, PHLDA1, PDIA6, RAB11A, RPL4, PAFAH1B2, ZNF770, ACTR3, PAK2, CCT2, RRM1, ZMYND8, DICER1, BUB3, CCND1,
EPCAM, SRSF1, H4C15, CHD2, SRSF7, COPZ1, ASAP2, FAU, APRT, RAB1A, MYL6, RBM47, PHLPP2, PSMD6, KDM5B, GTF2H1, DDX10, PIK3R1, ATOSA, RPL36AL, LCLAT1, TMEM123, RPL35A, FEM1B, H3-3B,
SLC7A11, NOLC1, SET, CYP1B1, MAPK6, BAG5, NPM1, NRP1, PDCD6, TMED2, MIER3, FRK, ACTL6A, HSBP1, E2F8, RPLP0, EIF3M, CCNA2, CAND1, CLTC, RPL7A, FN1, PKIB, SBNO1, NGRN,
NQO1, HSP90B1, NAA50, HSPD1, SUPT16H, SBDS, ROCK2, CFL2, RBM25, ARPC5, MORF4L1, RPL41, SIKE1, GSE1, SKIL, CD59
